Organism: Homo sapiens
Source: Enrichr library LINCS L1000 CRISPR KO Consensus Sigs
Set type: genes differentially expressed after knockdown, knockout, mutation or overexpression of the named gene
Resource: https://maayanlab.cloud/sigcom-lincs/#/Download

Up-regulated or higher (242):
SPRR3, WWC1, NID2, PSCA, KRT8, IL1R1, ANXA1, CNOT4, GLIPR1, ATP6V0B, SERPINA5, GPX1, MFSD1, LARP6, DHRS2, GCNT3, STS, ACKR3, MID1IP1, ATF3, SNCA, RARRES1, RAB11FIP1, CLEC11A, TNFAIP3,
RRAGD, TNNT1, TSPAN8, ADA2, SRPX2, ELF1, KRT23, GOLGA8A, DNAJB1, HGF, KHDRBS3, SPSB1, ELMO1, NFATC1, F2RL1, MBD2, COBL, MBP, ABAT, TXNL1, MYRF, FUT8, OLFML3, KLF2, GPR137B,
SLC67A1, BHLHE41, TSLIG3A, ROBO1, SPINK1, UCP2, SCGB2A1, ZC3H13, EPS8L1, RBP4, TCIRG1, CYBB, HTR2B, MAFB, TPP1, CFI, CXCL5, OLFM4, ASXL2, COX7A1, SOX17, IGF1R, KLK10, YPEL5, SLC30A1,
TALDO1, MMP10, ECM1, MATN2, PAN2, MT1X, SELE, PTX3, CLDN10, CALB1, GREB1, TSPO, RRAD, MSLN, PODXL, CXCL8, PEG3, CCN2, PLAC8, ZBED2, SFRP4, WSB1, PSMD4, PLLP, TM4SF4,
PABPC4, FOSB, CRIP1, SMC1A, CRYAB, CNN1, IL1R2, KIAA0040, UPP1, RIPK2, MTIF2, VAMP8, SCG5, PI3, ANO1, LIPG, ATP6V1H, PRRG1, ARPC1B, NRCAM, FOXO1, SAMHD1, TSPAN14, ASS1, STEAP1,
MT1H, CHST15, VPS4B, HTRA1, MFAP5, EIF5A, KLHL24, SERPINB5, ISG20, ASRGL1, CAST, IL1RN, LTBP2, MVP, MAL, AKAP12, SLC19A2, MYOF, THBS1, HMOX1, SLC12A2, RTN3, LCN2, MME, ARHGAP26,
ENPP1, GJA1, DACT1, METRN, MAPT, NPAS2, AHNAK2, HOMER1, NOLC1, RTCA, MAP2K3, SERPINA1, MFAP3L, STN1, RAP1GAP2, VNN1, TAGLN, ZFP36L2, CHAC1, SSPN, HSPA6, SRPX, CLTB, ATP1A2, CFD,
ADAMTS1, ZFAND5, NPY1R, TFF1, MT1F, KRT13, S100P, CYBA, TMBIM1, TRIM22, MMP12, MUC5AC, ADD3, LAMC2, SERPINB8, TFPI2, SORL1, BAMBI, NPIPB3, HSPA1A, TCN1, PLAAT3, DCN, IL15, MUC16,
OXTR, TRIM29, SERPINB1, HSPH1, PUDP, COPG1, SLPI, TST, EVI2A, ELF3, STK10, UGT2B28, TM4SF1, MRPS31, CHL1, ALDH1A1, RHOBTB1, TNIP1, KRT19, KLK6, MUC5B, MTUS1, DNAJC12, BIK, SLC38A2,
GATA6, WDR7, TMEM47, LXN, SLC7A7, RGS4, ASPA, CDKN1A, GPX2, AREG, GULP1, TSPAN1, RPS27L, ADIRF, THBS2, INSR, GM2A

Down-regulated or lower (243):
CD164, SFTPC, CDC42EP3, DSG1, LIMA1, OGFOD3, TRMT11, ITGA6, SH3BGRL, FASN, USP34, SFTPD, NETO2, STRN3, SMCHD1, RAB38, HACD1, SPRY1, RBPJ, DHCR7, CLCA2, PGGHG, KANK2, TENT4A, GSTA4,
BZW1, ANP32A, CXCL13, ATP8B2, PRMT1, ZNF226, CKB, UBE2S, CNN3, RUNX3, RBM3, IMPA2, BCHE, CCN3, GCLC, COL4A2, HLA-DQB1, REEP1, NOVA1, CHN1, CEACAM6, DEAF1, SPTSSA, CAPZB, ATXN1,
ENPP2, SRP72, TSPAN9, GTF2A2, TM7SF2, STAT3, CNPY3, CCR7, S100A2, TMEM14B, CIT, LTF, IRF8, PRC1, CST7, ST3GAL5, FNBP1, SCGB1A1, HPGD, GLO1, FGF13, LGALS1, EIF1AY, ZNF266, KRT2,
HLA-C, PTK2, PIP, GGA1, SPTAN1, AMD1, FAM3C, UAP1, KLHDC3, XCL1, CXCL14, MFF, IL2RB, CD8A, HMGCS1, PRUNE1, MAOA, APMAP, LSS, KRT10, METAP2, LAPTM4B, COL4A5, KDM5D, KRT1,
ENTR1, ID1, SLC3A1, RAP2C, TSPAN6, SDHAF3, HPN, EVL, SNAP25, ENO2, TNC, PMP22, SPRED2, CYP1B1, GZMA, CXCL9, CALML3, FADS2, ATP8A1, NOTCH3, CTSH, STK26, TMEM158, TAGLN2, USP18,
ISCA1, ALOX5AP, TIMP3, MAD2L1, DDX3Y, CD99, TGFB1, RPL10, LMNB2, MCOLN1, RNASE1, BMI1, STK17A, STAP1, TZMP1, ALDH1A2, TMEM123, KMO, DENND1B, KIF20A, RACGAP1, FBXW2, DCLK1, ADARB1, NUSAP1,
IGSF3, ABCG1, PRAME, YES1, PCP4, DEGS1, POSTN, SDC2, MOXD1, SLC39A6, FAM13A, NKG7, USP7, KAT2B, ACP6, APPL2, SLIT2, IFI44, MAN2A1, CCL19, TMEM45A, TGFBI, SFTPB, NFATC3, CAV1,
SPINK2, PTK7, PDE4B, XPO7, LIMCH1, IFI44L, SPINK5, HOPX, SFTPA2, IFT57, CCL5, LITAF, WIF1, PTGER3, LDOC1, ELP1, SERPINI1, SUB1, ARNT2, EGLN3, PSMD10, PON3, ENO1, MELK, DHRS11,
SRSF1, CHP2, HMG20B, SSBP2, CCL13, NVL, FGFR3, PLP2, EZH2, SLC6A8, RPS5, RFC5, AKT1, BEX3, MXRA7, RHOA, PRELID3B, KLRK1, HLA-B, GLS, AQP3, ACTN4, RXRA, KCNS3, TPSB2,
ADIPOR2, ILF2, PGC, LMO3, FCER2, EXPH5, P4HB, ATP11B, CALML5, RAB25, PMF1, GLTP, NUP160, HSPA4L, CHI3L2, RPS4Y1, MEX3D, SQLE

Gene list: PRKAB1
